Gene list: Genes Down-Regulated In Astrocytes Of HdhQ170 Vs HdhQ20 PMID32681824
Species: Mus musculus
Database: Enrichr library HDSigDB Mouse 2021
Study: PMID:32681824
Set type: gene signatures collected for Huntington's disease research
Resource: https://www.hdinhd.org/

Genes (96):
Psma7, Cnr1, Homer1, Tle1, Pcbp3, Mtf1, Romo1, Lyrm2, Itga9, Egr2, Lrrc10b, Ndufa2, Ppp1r1b, Slc22a17, Rps15, Ubl5, Upb1, Uqcrh, Ttc3, Chchd10, Gapdhrt2, Psmd8, Arhgdia, Chmp4b, Sdhc,
Lrrc8c, Naa20, Clptm1, Srp68, Cox6a1, Dad1, Ndufb7, Timm8b, Foxp4, Cox7a2, Pde10a, Penk, Ttll11, Tdrp, Cox6b1, Ndufa11, Scn4b, Ndufs7, Xpo7, Pde1b, Dynlrb1, Pym1, Cops9, Lzts3, Hipk4,
Slmap, Arpp21, Hrk, Rab15, Gstm2, Commd3, Krt9, Osbpl8, Ndufv3, Myl6, Itpr1, Mif, Bsg, Lamtor1, Txndc17, Ndufb10, Garem1, Arl3, Coxfa4, Mapk4, Sh3bgrl3, Ndufa3, Uqcr10, Gas6, Mxi1,
Dusp14, Jcad, Ndufa12, Gpr6, Arhgap10, Cfl1, Hint1, Cisd1, Sik1, Srp14, Arhgdib, Ciao2b, Cntn5, Mrps21, Mtch1, Pmepa1, Syndig1l, Ndufc1, Hras, Elob, Cox8a
